BRD-A00420644_-666_HCC515_6.0_h_10.0_um
Homo sapiens, Harmonizome dataset LINCS L1000 CMAP Signatures of Differentially Expressed Genes for Small Molecules

Set type: small molecule perturbation
Association: gene-small molecule associations by differential expression of gene following small molecule perturbation
Measurement: gene expression by L1000 assay

Increased expression (72):
- MIR22HG (MIR22 host gene)
- MME (membrane metalloendopeptidase)
- SIK1 (salt inducible kinase 1)
- SLC7A11 (solute carrier family 7 member 11)
- CRIM1 (cysteine rich transmembrane BMP regulator 1)
- TBX3 (T-box transcription factor 3)
- CXCL8 (C-X-C motif chemokine ligand 8)
- TRIB3 (tribbles pseudokinase 3)
- RBBP8 (RB binding protein 8, endonuclease)
- CD40 (CD40 molecule)
- CD52 (CD52 molecule)
- DDIT3 (DNA damage inducible transcript 3)
- FEZ1 (fasciculation and elongation protein zeta 1)
- NR4A2 (nuclear receptor subfamily 4 group A member 2)
- TUBB2A (tubulin beta 2A class IIa)
- CHI3L1 (chitinase 3 like 1)
- HERPUD1 (homocysteine inducible ER protein with ubiquitin like domain 1)
- SRC (SRC proto-oncogene, non-receptor tyrosine kinase)
- TNIP1 (TNFAIP3 interacting protein 1)
- MS4A1 (membrane spanning 4-domains A1)
- NR4A1 (nuclear receptor subfamily 4 group A member 1)
- PMAIP1 (phorbol-12-myristate-13-acetate-induced protein 1)
- PHLDA2 (pleckstrin homology like domain family A member 2)
- THBS1 (thrombospondin 1)
- PTGS2 (prostaglandin-endoperoxide synthase 2)
- ODC1 (ornithine decarboxylase 1)
- NT5E (5'-nucleotidase ecto)
- CA1 (carbonic anhydrase 1)
- MTSS1 (MTSS I-BAR domain containing 1)
- DARS1 (aspartyl-tRNA synthetase 1)
- JCHAIN (joining chain of multimeric IgA and IgM)
- HLA-DQA1 (major histocompatibility complex, class II, DQ alpha 1)
- LYZ (lysozyme)
- HBEGF (heparin binding EGF like growth factor)
- ATF3 (activating transcription factor 3)
- FGFR2 (fibroblast growth factor receptor 2)
- ALDH5A1 (aldehyde dehydrogenase 5 family member A1)
- SPARC (secreted protein acidic and cysteine rich)
- LAMP3 (lysosome associated membrane protein 3)
- FOSL1 (FOS like 1, AP-1 transcription factor subunit)
- HOXD1 (homeobox D1)
- NQO1 (NAD(P)H quinone dehydrogenase 1)
- ADAMDEC1 (ADAM like decysin 1)
- GADD45A (growth arrest and DNA damage inducible alpha)
- SERPINB2 (serpin family B member 2)
- PLA2G4A (phospholipase A2 group IVA)
- CYTIP (cytohesin 1 interacting protein)
- FN1 (fibronectin 1)
- HYOU1 (hypoxia up-regulated 1)
- FTH1 (ferritin heavy chain 1)
- RGCC (regulator of cell cycle)
- BAD (BCL2 associated agonist of cell death)
- KAT2B (lysine acetyltransferase 2B)
- ISG20 (interferon stimulated exonuclease gene 20)
- ADM (adrenomedullin)
- PDE4B (phosphodiesterase 4B)
- KLF2 (KLF transcription factor 2)
- ASNS (asparagine synthetase (glutamine-hydrolyzing))
- TNFAIP3 (TNF alpha induced protein 3)
- DKK3 (dickkopf Wnt signaling pathway inhibitor 3)
- DDX21 (DExD-box helicase 21)
- ANPEP (alanyl aminopeptidase, membrane)
- C1orf116 (chromosome 1 open reading frame 116)
- FST (follistatin)
- CA2 (carbonic anhydrase 2)
- DIPK1A (divergent protein kinase domain 1A)
- TGFA (transforming growth factor alpha)
- PIP5K1B (phosphatidylinositol-4-phosphate 5-kinase type 1 beta)
- BTG3 (BTG anti-proliferation factor 3)
- SERPINB5 (serpin family B member 5)
- 1060P11.3
- HMOX1 (heme oxygenase 1)

Decreased expression (49):
RGS4, MAPKAPK3, APOD, MGP, ALDH3B2, PLP2, TFF3, FCGR1BP, TLR4, STX1A, SCGB2A2, HOXC6, JARID2, PPFIA1, SLPI, SPDEF, CEACAM6, OSBPL8, TUBB, C1QB, TBCB, CLU, TCN1, THAP11, TCF7L2,
PROS1, CNPY3, RNF167, CTTN, STAT1, FADD, STOM, NR2F2, PRKCB, SLC16A3, CELF2, MRTFB, STAB1, VDAC1, CLDN3, TFAP2B, AGR2, ANK3, RBPJ, CALML5, GRAMD4, IMPA2, DPYSL2, ARL6IP5
